Organism: Homo sapiens
Source: Enrichr library LINCS L1000 Chem Pert
Set type: genes differentially expressed after treatment with a drug or compound
Resource: https://clue.io/

Up-regulated or higher (52):
- GRN (granulin precursor)
- PLS1 (plastin 1)
- ARHGAP19 (Rho GTPase activating protein 19)
- ARHGAP22 (Rho GTPase activating protein 22)
- CACYBP (calcyclin binding protein)
- CEP76 (centrosomal protein 76)
- FAM135A (family with sequence similarity 135 member A)
- CD47 (CD47 molecule)
- GTF2H3 (general transcription factor IIH subunit 3)
- ATP6V0E1 (ATPase H+ transporting V0 subunit e1)
- CCDC106 (coiled-coil domain containing 106)
- FOXG1 (forkhead box G1)
- AKR1C1 (aldo-keto reductase family 1 member C1)
- AKT1 (AKT serine/threonine kinase 1)
- LINC00472 (long independently transcribed non-coding RNA 472)
- AASS (aminoadipate-semialdehyde synthase)
- CDKN2D (cyclin dependent kinase inhibitor 2D)
- ADH5 (alcohol dehydrogenase 5 (class III), chi polypeptide)
- ERAL1 (Era like 12S mitochondrial rRNA chaperone 1)
- BIRC2 (baculoviral IAP repeat containing 2)
- GUCY1B1 (guanylate cyclase 1 soluble subunit beta 1)
- AP1M2 (adaptor related protein complex 1 subunit mu 2)
- KNOP1 (lysine rich nucleolar protein 1)
- AP2S1 (adaptor related protein complex 2 subunit sigma 1)
- SMNDC1 (survival motor neuron domain containing 1)
- PPP1R17 (protein phosphatase 1 regulatory subunit 17)
- HCG4B (HLA complex group 4B)
- UBE2C (ubiquitin conjugating enzyme E2 C)
- STIMATE (STIM activating enhancer)
- ADSL (adenylosuccinate lyase)
- CRELD2 (CRELD disulfide isomerase 2)
- APEH (acylaminoacyl-peptide hydrolase)
- LST1 (leukocyte specific transcript 1)
- EPS8L2 (EPS8 signaling adaptor L2)
- CASC3 (CASC3 exon junction complex subunit)
- QTGAL (queuosine-tRNA galactosyltransferase)
- TIMCC (TIM double twin CX3C motif chaperone)
- ITSN2 (intersectin 2)
- HOMER2 (homer scaffold protein 2)
- FAIM (Fas apoptotic inhibitory molecule)
- AURKA (aurora kinase A)
- SLC27A3 (solute carrier family 27 member 3)
- ASGR2 (asialoglycoprotein receptor 2)
- C19orf53 (chromosome 19 open reading frame 53)
- NKAPD1 (NKAP domain containing 1)
- FBXL12 (F-box and leucine rich repeat protein 12)
- RFX5 (regulatory factor X5)
- CENPS (centromere protein S)
- PLCE1 (phospholipase C epsilon 1)
- DLEC1 (DLEC1 cilia and flagella associated protein)
- DCK (deoxycytidine kinase)
- CEP83 (centrosomal protein 83)

Down-regulated or lower (23):
- AMDHD2 (amidohydrolase domain containing 2)
- APPBP2 (amyloid beta precursor protein binding protein 2)
- ARHGAP33 (Rho GTPase activating protein 33)
- CD7 (CD7 molecule)
- CHIC2 (cysteine rich hydrophobic domain 2)
- CLOCK (clock circadian regulator)
- CXCL2 (C-X-C motif chemokine ligand 2)
- FYN (FYN proto-oncogene, Src family tyrosine kinase)
- GJB3 (gap junction protein beta 3)
- HBB (hemoglobin subunit beta)
- HUNK (hormonally up-regulated Neu-associated kinase)
- KRT16 (keratin 16)
- NRIP3 (nuclear receptor interacting protein 3)
- OXA1L (OXA1L mitochondrial inner membrane insertase)
- PDE4DIP (phosphodiesterase 4D interacting protein)
- PRKCI (protein kinase C iota)
- TALDO1 (transaldolase 1)
- TANC2 (tetratricopeptide repeat, ankyrin repeat and coiled-coil containing 2)
- TDRD3 (tudor domain containing 3)
- TMEM97 (transmembrane protein 97)
- UCP3 (uncoupling protein 3)
- XK (X-linked Kx blood group antigen, Kell and VPS13A binding protein)
- ZNF132 (zinc finger protein 132)

Gene set: CPC010 A375 6H-BRD-A61825514-10.0
